BB-83-OX58_1uM
Homo sapiens, Harmonizome dataset NIBR DRUG-seq U2OS MoA Box Gene Expression Profiles

Dose=1uM (Novartis)

Set type: drug perturbation
Association: gene-drug perturbation associations by differential expression of gene following drug perturbation
Measurement: gene expression by RNA-seq

Increased expression (82):
RPS16, COX6B1, ROMO1, RPS15, TNNT1, NDUFC2, GSDMD, KRT17, MYL12B, COX8A, SCAND1, HSD17B10, UBB, VPS28, GAPDH, IMPDH2, NDUFA13, RPS27, LMNA, PTOV1, SSR4, UQCR11, RPL35A, POLR2E, SNRPB,
EIF5AL1, NDUFA9, RPL18A, RPS5, TIMP1, PAFAH1B3, PTGES2, YIF1A, FES, TBCB, LAMTOR1, SEM1, NDUFB10, ZNRD2, SNRPD2, NDUFA11, SLC35E3, RPL18, S100A6, TIMM17B, COX5B, NAA38, MVP, SEC61A1, POLR2L,
GSTP1, SSNA1, MYL9, TNNI3, S100A2, MRPL40, ATOX1, MYL2, BRAT1, NDUFA3, C19orf81, TPGS1, CCNB1, HSPB1, SNX8, MZT2B, MT1E, GALE, YIF1B, RNASEK, RPL28, LRRC75A, TECR, FAAP20, NDUFB7,
PEX14, VDAC2, MLF2, ANAPC11, RPLP2, NAA10, EIF3G

Decreased expression (43):
MTCH1 ATP5PF YBX1 VIM RPL6 SEC61B STAMBP MAGEA3 PCLAF LAMTOR5 RPL3 UNG PABPC4 COTL1 ZNF740 SRSF9 CEBPG ZNF528 DNMT3A DAG1 GID8 EEF1D KCNN4 PTMA DHX9
RHOB OSMR RPL11 PXDN EIF2S1 CLPTM1L COX7C SMIM12 CALD1 UMPS EEF1A1 RNF7 KIAA1191 CALM2 ACTG1 AURKA RPS20 DNAJC14
